CPC006 A375 24H-curcumin-48.0
Homo sapiens, Enrichr library LINCS L1000 Chem Pert

Set type: genes differentially expressed after treatment with a drug or compound
Resource: https://clue.io/

Up-regulated or higher (169):
ABCD3, ACD, ADAMTS7, AKAP9, APOOL, ARHGAP33, ARL6IP1, ARSD, ATOSB, ATP1B1, ATP5MJ, AURKA, BHLHE40, BRD3OS, C11orf71, C1orf116, CACNA1I, CALHM2, CALU, CAST, CBLL1, CCDC59, CCND1, CCND2, CEP104,
CHD8, CLCNKB, CLIP1, COL4A3, COLQ, COPS7B, COPS8, CRYGB, CYP2E1, DICER1, DNMT1, DTNA, DUSP7, DVL1, ECPAS, EXOSC4, FOXC2, GGCX, GPR22, GTF2E2, H2BC4, HACL2, HAVCR1, HNF4G, HR44,
HSP90B1, HSPH1, HUNK, HUS1, ICAM2, IDH3G, IDS, IFT81, IGHM, IGHMBP2, IL16, IL25, INKA2, IPO7, IPPK, ITCH, ITGA2B, ITGB1BP1, ITGB5, ITGBL1, ITPK1, ITPR1, KCND3, KCNK7, KIF18B,
LAMA1, LAMP2, LAP3, LILRB3, LMNB2, LMX1B, MAPK1IP1L, MARF1, MARS1, MELK, MLEC, MPP3, MSX1, MYCBP, NEU2, NFKBIB, NOX4, NPEPL1, NPRL3, NPTN, NPTX1, NQO2, NR0B1, NR0B2, NR2E3,
NR4A2, NR4A3, ODR4, OGT, OR7A5, PAX4, PCNA, PGGT1B, PIH1D1, PIP, PIP4K2A, PKLR, PLCB3, PLCE1, PLXNB2, PPFIBP2, PPIA, PPP1R7, PPP3R1, PRAMEF11, PRCP, PROM1, PSG3, PSORS1C2, PTK2B,
PTMA, PTPRF, PVALB, RAD50, RBFOX1, REEP4, RELB, RENBP, RETSAT, RPA1, RREB1, SERPINB13, SFRP1, SIGLEC8, SMYD3, SOS2, SPICE1, SULT1E1, SYNRG, SYTL2, SZRD1, TADA3, TAF1A, TBC1D1, TGFB2,
TJAP1, TM4SF1, TMEM161A, TMPRSS3, TNFRSF9, TSKU, TXNRD1, UBQLN2, UGCG, UTP14A, VAMP4, WASHC3, YME1L1, YRDC, ZCCHC24, ZNF10, ZNF33B, ZNF407, ZNF512B

Down-regulated or lower (163):
PCM1 BFAR COMP CD84 GRAMD1C ACVRL1 HDLBP CSTF1 IGL FDFT1 BCAT1 FUBP1 CEP83 ABLIM1 DNAH3 DYRK1B COL4A6 SGCB GJB1 CD6 LINC00574 ATP6V1D RUVBL1 BTG2 PTGS1
DHRS2 CCDC33 DIAPH1 JMJD6 ABHD5 SUGCT ETV5 CSH1 ETS2 HCN2 ADAMTS2 ELK1 IL1B CYP3A43 EVA1B HROB PAX8 ASIC2 CPNE1 GCAT HLA-DMA HES1 CASKIN2 CTNND1 TSPAN3
CALM1 CALCB ASGR2 PPP1R17 EDNRB GFER BLOC1S1 BTG3 DSCR4 PHKG2 GUCY1B1 RAI14 CPS1-IT1 CD55 DEPDC5 CIB2 CSNK1A1 ACAT1 HCG4 COL1A1 IGF2R TNFRSF4 BLNK ADO ASAP3
ATF6 NTRK2 KHDC4 ETV1 CTAGE11P CST5 PTK2 RNMT CASP3 HMG20B TRIM2 ARMC9 BIRC2 BCR PRB1 HSD17B12 CPNE6 FKBP4 NGRN HADHB ASMT FLOT1 CTSH HHEX BRF1
CROCC ABCG1 AKR1C1 TP53BP1 GAP43 RAC2 AQP1 CSNK2A1 ATP5MJ GCNT3 CPS1 CUL4B CAPRIN2 KAT6A PVRIG SCARB1 ARL4C CANX ATG12 CRYZ YJU2 EGFR MUC1 H2BC8 CNTLN
CD86 CENPM BABAM2 ABCD1 EBP ATXN1 COL8A1 CISD1 TLCD3A CD33 GLUD2 HESX1 ADGRF5 ARPC4 CCDC40 SIRT5 FH ACSBG1 APPBP2 PGAP4 ATXN7L1 PLAAT1 COPB2 CACNA1I ASB1
CEACAM5 PTK2B FGF21 DYNLL1 ARRB2 ARHGAP25 ATF7IP NPEPL1 CCDC93 CUL4A CSPG4 CYP2A7 ACVR2B
